Gene list: CPC009 PC3 6H-BRD-K49094915-10.0
Species: Homo sapiens
Database: Enrichr library LINCS L1000 Chem Pert
Set type: genes differentially expressed after treatment with a drug or compound
Resource: https://clue.io/

Up-regulated or higher (5):
CDC25B JAG2 TANK GRN LOC100508797

Down-regulated or lower (6):
AGXT, NPRL3, CCR1, CUL4A, BBIP1, ZZEF1
